LJP005 MCF10A 24H-NVP-AUY922-0.37
Homo sapiens, Enrichr library LINCS L1000 Chem Pert

Set type: genes differentially expressed after treatment with a drug or compound
Resource: https://clue.io/

Up-regulated or higher (164):
ERBB2, H2BC12, SYNPO, ADIRF, DST, FABP4, PINK1, TXNIP, SYNM, PRSS23, FAM117A, CYFIP2, SYNE2, CLIC5, XIST, PNRC1, CCNG2, UBE2H, HSPB8, GSN, ACSF2, SELENOP, FOXO4, PLAAT3, PLXNB2,
WBP1L, CEBPA, ST6GALNAC2, FXR1, PFDN5, NUPR1, TSC22D3, ATP5MC2, C1orf54, SSBP2, CBLB, PDCD4, HOXA5, SAT1, EPHX1, CDKN1A, LTBP3, CA12, PXDC1, PLCB1, ORAI3, LAMA5, CREBL2, COL2A1, YPEL5,
NR1H3, HEY1, LITAF, NFE2L1, SLC16A4, APOD, OPTN, AQP3, AGR2, HBP1, HOXB2, KLHL24, BAZ2B, KIF2C, TLR4, BNIP3L, GATA3, HSPA2, ARL6IP5, CLEC3B, COL21A1, PBX1, CD36, TRIM22, PEX11A,
PIK3IP1, PIK3C2B, AKR1C3, C1orf115, RASSF2, DAG1, ISYNA1, CCPG1, RELN, ZSCAN18, HMGN3, DEFB1, S100P, LAMB2, CALCOCO1, KRT8, EFNA1, NBR1, PLIN2, LXN, NR3C1, AHNAK, PTGDS, SULT1A1, S100A4,
TMT1A, UCP2, FCGRT, IFITM1, MAGED2, FNBP1, PLEK, PDGFD, FOLR1, AQP1, ABHD4, RPS27L, RARRES1, NCALD, CELF2, ALCAM, IGF1R, IFI6, KRT19, IFI27, RASGRP1, GPX4, RCN1, GABARAPL1, PLIN1,
GRN, GABARAPL2, TPD52L1, CST3, HLA-E, SULT1C2, PBXIP1, CFH, OLFML2A, CCDC28A, ADD3, WDTC1, TPBG, CRYAB, DAB2, GPX3, GOLGB1, PIK3R3, MATN2, QPRT, IGFBP3, CLU, CRIP1, EFEMP1, ACKR3,
ATP9A, N4BP2L1, VAV3, TOB1, P4HTM, GPRC5B, DNAJB2, DHRS3, PDLIM1, TFPI, PROM1, TSKU, CFD, HLA-DQA1

Down-regulated or lower (117):
- ABCE1 (ATP binding cassette subfamily E member 1)
- ADRB2 (adrenoceptor beta 2)
- AGPAT5 (1-acylglycerol-3-phosphate O-acyltransferase 5)
- ALOX5 (arachidonate 5-lipoxygenase)
- ATP11B (ATPase phospholipid transporting 11B (putative))
- BOP1 (BOP1 ribosomal biogenesis factor)
- C1QBP (complement C1q binding protein)
- CAD (carbamoyl-phosphate synthetase 2, aspartate transcarbamylase, and dihydroorotase)
- CCDC86 (coiled-coil domain containing 86)
- CCN1 (cellular communication network factor 1)
- CCNA2 (cyclin A2)
- CD24 (CD24 molecule)
- CDC25A (cell division cycle 25A)
- CDC45 (cell division cycle 45)
- CDC6 (cell division cycle 6)
- CDCA4 (cell division cycle associated 4)
- CKAP4 (cytoskeleton associated protein 4)
- CYCS (cytochrome c, somatic)
- DDX21 (DExD-box helicase 21)
- DKC1 (dyskerin pseudouridine synthase 1)
- DPH2 (diphthamide biosynthesis 2)
- DTL (denticleless E3 ubiquitin protein ligase adapter)
- DUSP6 (dual specificity phosphatase 6)
- DUSP7 (dual specificity phosphatase 7)
- EEF1E1 (eukaryotic translation elongation factor 1 epsilon 1)
- EREG (epiregulin)
- EXOSC2 (exosome component 2)
- EXT1 (exostosin glycosyltransferase 1)
- EZH2 (enhancer of zeste 2 polycomb repressive complex 2 subunit)
- FAM216A (family with sequence similarity 216 member A)
- FCN1 (ficolin 1)
- FEN1 (flap structure-specific endonuclease 1)
- FOSL1 (FOS like 1, AP-1 transcription factor subunit)
- G3BP1 (G3BP stress granule assembly factor 1)
- GART (phosphoribosylglycinamide formyltransferase, phosphoribosylglycinamide synthetase, phosphoribosylaminoimidazole synthetase)
- GINS2 (GINS complex subunit 2)
- GLRX2 (glutaredoxin 2)
- HBEGF (heparin binding EGF like growth factor)
- HLA-DQA1 (major histocompatibility complex, class II, DQ alpha 1)
- HMGA2 (high mobility group AT-hook 2)
- IER3 (immediate early response 3)
- IFRD2 (interferon related developmental regulator 2)
- INHBA (inhibin subunit beta A)
- ITGA6 (integrin subunit alpha 6)
- LTF (lactotransferrin)
- MAK16 (MAK16 homolog)
- MCL1 (MCL1 apoptosis regulator, BCL2 family member)
- MCM10 (minichromosome maintenance 10 replication initiation factor)
- MCM3 (minichromosome maintenance complex component 3)
- MCM4 (minichromosome maintenance complex component 4)
- MCM6 (minichromosome maintenance complex component 6)
- MFHAS1 (multifunctional ROCO family signaling regulator 1)
- MRPS12 (mitochondrial ribosomal protein S12)
- MRTO4 (MRT4 homolog, ribosome maturation factor)
- MYC (MYC proto-oncogene, bHLH transcription factor)
- NAA15 (N-alpha-acetyltransferase 15, NatA auxiliary subunit)
- NAMPT (nicotinamide phosphoribosyltransferase)
- NAV3 (neuron navigator 3)
- NME1 (NME/NM23 nucleoside diphosphate kinase 1)
- NOLC1 (nucleolar and coiled-body phosphoprotein 1)
- NOP16 (NOP16 nucleolar protein)
- NOP56 (NOP56 ribonucleoprotein)
- NPM3 (nucleophosmin/nucleoplasmin 3)
- NRG1 (neuregulin 1)
- ODC1 (ornithine decarboxylase 1)
- PAICS (phosphoribosylaminoimidazole carboxylase and phosphoribosylaminoimidazolesuccinocarboxamide synthase)
- PAK1IP1 (PAK1 interacting protein 1)
- PARP2 (poly(ADP-ribose) polymerase 2)
- PCSK1 (proprotein convertase subtilisin/kexin type 1)
- PDSS1 (decaprenyl diphosphate synthase subunit 1)
- PFAS (phosphoribosylformylglycinamidine synthase)
- PHLDA1 (pleckstrin homology like domain family A member 1)
- PHLDA2 (pleckstrin homology like domain family A member 2)
- PI3 (peptidase inhibitor 3)
- POLR1G (RNA polymerase I subunit G)
- POLR3G (RNA polymerase III subunit G)
- POLR3K (RNA polymerase III subunit K)
- POP5 (POP5 ribonuclease P/MRP subunit)
- PPAT (phosphoribosyl pyrophosphate amidotransferase)
- PPRC1 (PPARG related coactivator 1)
- PRKCA (protein kinase C alpha)
- PRPS1 (phosphoribosyl pyrophosphate synthetase 1)
- PSME3 (proteasome activator subunit 3)
- PSMG1 (proteasome assembly chaperone 1)
- PSPH (phosphoserine phosphatase)
- PUS1 (pseudouridine synthase 1)
- PUS7 (pseudouridine synthase 7)
- RANBP1 (RAN binding protein 1)
- RIOX2 (ribosomal oxygenase 2)
- RNF138 (ring finger protein 138)
- RRM2 (ribonucleotide reductase regulatory subunit M2)
- RRS1 (regulator of ribosome synthesis 1)
- RXYLT1 (ribitol xylosyltransferase 1)
- SDC1 (syndecan 1)
- SEH1L (SEH1 like nucleoporin)
- SERPINA1 (serpin family A member 1)
- SERPINB2 (serpin family B member 2)
- SERPINE1 (serpin family E member 1)
- SIGMAR1 (sigma receptor chaperone 1)
- SLC25A32 (solute carrier family 25 member 32)
- SLC5A6 (solute carrier family 5 member 6)
- SNAI2 (snail family transcriptional repressor 2)
- SPP1 (secreted phosphoprotein 1)
- SRM (spermidine synthase)
- SRSF7 (serine and arginine rich splicing factor 7)
- STEAP1 (STEAP family member 1)
- TCL1A (TCL1 family AKT coactivator A)
- THBS1 (thrombospondin 1)
- TMEM158 (transmembrane protein 158)
- TNC (tenascin C)
- TSEN2 (tRNA splicing endonuclease subunit 2)
- UAP1 (UDP-N-acetylglucosamine pyrophosphorylase 1)
- UBE2S (ubiquitin conjugating enzyme E2 S)
- UCHL5 (ubiquitin C-terminal hydrolase L5)
- UPP1 (uridine phosphorylase 1)
- VRK1 (VRK serine/threonine kinase 1)
- WDR43 (WD repeat domain 43)
